Gene set: Plicamycin_SW 900
Species: Homo sapiens
Database: Harmonizome dataset Tahoe Therapeutics Tahoe 100M Perturbation Atlas
Description: Plicamycin perturbation in SW 900 cell line (Tahoe Therapeutics)
Set type: drug perturbation
Association: gene-drug perturbation associations by differential expression of gene following drug perturbation
Measurement: gene expression by RNA-seq

Increased expression (100):
NAMPT PTMA CXCL8 HSP90B1 CANX HSP90AB1 NPM1 FAM13A GBE1 RNF145 GOLGA4 PLOD2 HSPA5 SOD2 ERO1A HELZ NAP1L1 PRRC2C ZNF292 PGK1 GPRC5A NDRG1 OGA RPS12 HILPDA
WAC HIF1A MT2A CD109 RAB18 P4HA1 MATR3 SUCO PCBP2 APP MAP4K4 EPS8 TFG SEC23A BTAF1 CALR BHLHE40 XPO1 FNDC3B PPP2R2A UBA6 HNRNPU KTN1 SPTBN1 KDM3A
NUP58 RAB8B INSIG2 BASP1 WDR45B ETNK1 COPA DOCK5 VIM RLF SPAG9 EEF1A1 LUC7L3 NEK7 PPP1R15B PUM2 UBR5 PABPC1 MYH9 FHIP1A TRA2A HNRNPA1 DDIT4 RSRC2 RBPJ
TRIO HNRNPH1 RBM39 PNISR SUPT5H MARCHF6 TENT2 SLC25A37 ADAM17 FMNL2 ARID4B PICALM ACBD3 TTC3 UBE2D3 BNIP3L KMT2E PPFIBP1 TNIP1 NOP58 TPR ESYT2 ZNF638 TPM3 ELF2

Decreased expression (100):
- GAPDH (glyceraldehyde-3-phosphate dehydrogenase)
- FN1 (fibronectin 1)
- NRG1 (neuregulin 1)
- CYP1B1 (cytochrome P450 family 1 subfamily B member 1)
- EXT1 (exostosin glycosyltransferase 1)
- HMGA2 (high mobility group AT-hook 2)
- IFI27 (interferon alpha inducible protein 27)
- ASPH (aspartate beta-hydroxylase)
- SYT1 (synaptotagmin 1)
- GLIS3 (GLIS family zinc finger 3)
- VCL (vinculin)
- FTL (ferritin light chain)
- NRP1 (neuropilin 1)
- NTN4 (netrin 4)
- LOC102724023 (glutamine amidotransferase class 1 domain containing 3B)
- TMEM156 (transmembrane protein 156)
- TMSB10 (thymosin beta 10)
- MAP1B (microtubule associated protein 1B)
- KCNQ5 (potassium voltage-gated channel subfamily Q member 5)
- HLA-B (major histocompatibility complex, class I, B)
- PHLDA1 (pleckstrin homology like domain family A member 1)
- EGR1 (early growth response 1)
- ATP2B1 (ATPase plasma membrane Ca2+ transporting 1)
- PLCB1 (phospholipase C beta 1)
- PTGS2 (prostaglandin-endoperoxide synthase 2)
- SOX4 (SRY-box transcription factor 4)
- ZC3HAV1 (zinc finger CCCH-type containing, antiviral 1)
- KLHL5 (kelch like family member 5)
- AEBP2 (AE binding protein 2)
- AHRR (aryl hydrocarbon receptor repressor)
- ETV1 (ETS variant transcription factor 1)
- P4HB (prolyl 4-hydroxylase subunit beta)
- ZSWIM6 (zinc finger SWIM-type containing 6)
- CD55 (CD55 molecule (Cromer blood group))
- LY6E (lymphocyte antigen 6 family member E)
- OSMR (oncostatin M receptor)
- RAI14 (retinoic acid induced 14)
- ZFP36L1 (ZFP36 like 1 zinc finger CCCH-type)
- ITGA1 (integrin subunit alpha 1)
- DNAH5 (dynein axonemal heavy chain 5)
- PALLD (palladin, cytoskeletal associated protein)
- CDH11 (cadherin 11)
- NHS (NHS actin remodeling regulator)
- RASAL2 (RAS protein activator like 2)
- IFI6 (interferon alpha inducible protein 6)
- LRMDA (leucine rich melanocyte differentiation associated)
- LTBP1 (latent transforming growth factor beta binding protein 1)
- IFI16 (interferon gamma inducible protein 16)
- EFNA5 (ephrin A5)
- PLEKHA5 (pleckstrin homology domain containing A5)
- POTEF (POTE ankyrin domain family member F)
- ACTG1 (actin gamma 1)
- LMNA (lamin A/C)
- RANBP17 (RAN binding protein 17)
- RNF213 (ring finger protein 213)
- LIMCH1 (LIM and calponin homology domains 1)
- HSP90AA1 (heat shock protein 90 alpha family class A member 1)
- ABCA1 (ATP binding cassette subfamily A member 1)
- DDX5 (DEAD-box helicase 5)
- MBD5 (methyl-CpG binding domain protein 5)
- SLC35F3 (solute carrier family 35 member F3)
- PRH1 (proline rich protein HaeIII subfamily 1)
- NXN (nucleoredoxin)
- STC2 (stanniocalcin 2)
- TBC1D8 (TBC1 domain family member 8)
- SOX5 (SRY-box transcription factor 5)
- MX2 (MX dynamin like GTPase 2)
- FTH1 (ferritin heavy chain 1)
- ERN1 (endoplasmic reticulum to nucleus signaling 1)
- NCOA7 (nuclear receptor coactivator 7)
- TAS2R14 (taste 2 receptor member 14)
- PDE4D (phosphodiesterase 4D)
- BICD1 (BICD cargo adaptor 1)
- ZBTB20 (zinc finger and BTB domain containing 20)
- SEPTIN9 (septin 9)
- TFPI (tissue factor pathway inhibitor)
- RABGAP1L (RAB GTPase activating protein 1 like)
- TSC22D1 (TSC22 domain family member 1)
- NBEA (neurobeachin)
- STAT1 (signal transducer and activator of transcription 1)
- RAB31 (RAB31, member RAS oncogene family)
- ABL2 (ABL proto-oncogene 2, non-receptor tyrosine kinase)
- IFI44L (interferon induced protein 44 like)
- SFRP1 (secreted frizzled related protein 1)
- FOXP1 (forkhead box P1)
- FUS (FUS DNA/RNA binding protein)
- PRKCA (protein kinase C alpha)
- GPATCH2L (G-patch domain containing 2 like)
- TNS3 (tensin 3)
- ITGB5 (integrin subunit beta 5)
- SLC38A2 (solute carrier family 38 member 2)
- TENM4 (teneurin transmembrane protein 4)
- FOSB (FosB proto-oncogene, AP-1 transcription factor subunit)
- ATF6 (activating transcription factor 6)
- RIGI (RNA sensor RIG-I)
- GLUL (glutamate-ammonia ligase)
- DNAH14 (dynein axonemal heavy chain 14)
- CRK (CRK proto-oncogene, adaptor protein)
- ARIH1 (ariadne RBR E3 ubiquitin protein ligase 1)
- TSHZ2 (teashirt zinc finger homeobox 2)
